CPC014 HCC515 6H-hy-10344-10.0
Homo sapiens, Enrichr library LINCS L1000 Chem Pert

Set type: genes differentially expressed after treatment with a drug or compound
Resource: https://clue.io/

Up-regulated or higher (8):
- CCNC (cyclin C)
- C6orf62 (chromosome 6 open reading frame 62)
- MLEC (malectin)
- TRAPPC3 (trafficking protein particle complex subunit 3)
- TBC1D31 (TBC1 domain family member 31)
- FERMT2 (FERM domain containing kindlin 2)
- GLRX (glutaredoxin)
- NPHP4 (nephrocystin 4)

Down-regulated or lower (17):
- AK2 (adenylate kinase 2)
- AKR1B1 (aldo-keto reductase family 1 member B)
- ANKRA2 (ankyrin repeat family A member 2)
- ARHGAP26 (Rho GTPase activating protein 26)
- ATG12 (autophagy related 12)
- ATP2B1 (ATPase plasma membrane Ca2+ transporting 1)
- CA5BP1 (carbonic anhydrase 5B pseudogene 1)
- CACNA1I (calcium voltage-gated channel subunit alpha1 I)
- CLN5 (CLN5 lysosomal BMP synthase)
- FAM149B1 (family with sequence similarity 149 member B1)
- FAT1 (FAT atypical cadherin 1)
- GNA15 (G protein subunit alpha 15)
- GYG2 (glycogenin 2)
- HLA-DRA (major histocompatibility complex, class II, DR alpha)
- ITFG1 (integrin alpha FG-GAP repeat containing 1)
- KDELR2 (KDEL endoplasmic reticulum protein retention receptor 2)
- PHKB (phosphorylase kinase regulatory subunit beta)
